# GSE149468 Fasting-2Hrs Mm InterscapularBAT

Organism: Homo sapiens
Source: Enrichr library Diabetes Perturbations GEO 2022
Set type: genes differentially expressed in disease samples or models against controls
Resource: https://appyters.maayanlab.cloud/#/Gene_Expression_T2D_Signatures

Up-regulated or higher (187):
ALDH1A2, ZFYVE28, ATP10B, EGR1, NTS, DUSP14, SLC6A5, TGFB2, ZAN, EFNA4, IL7R, TBX21, UPK1A, INSM1, SLC24A5, NTM, HAPLN3, CTHRC1, GPRIN3, FRMPD1, ACOT12, ATF3, LENEP, CD40, MVD,
SPATC1L, TACR2, CLDN22, SC5D, CEND1, ZGLP1, PCDHB12, IFITM10, PCDHGB1, KLRG2, NR1I3, CBS, TAS1R3, CD79B, MLPH, HK2, UBE2QL1, PRND, CLSTN2, BSN, KCNMB1, CD5, SYNGR4, HEPHL1, OXTR,
GPR152, GADD45A, ANGPTL8, APOC3, DUSP6, HAS2, LRRTM4, ZBTB8B, KCNJ10, PAK6, ERCC6L, DUSP4, STARD6, GNA14, NOX1, GABRA1, ALB, TINCR, LDLR, PRRT4, PRKAB1, SLC10A1, MAFF, NPHS1, LRRN3,
GJB1, GBX1, MYOCD, TMEM125, CC2D2B, PCDHGA11, SUSD5, SHISA8, CHSY3, KCNB1, LRRD1, CFAP52, COCH, AXDND1, FHDC1, GPRIN2, RWDD2A, CCL19, LZTS1, VPREB1, ELOVL3, CD19, MZB1, ULBP1, FABP12,
PCDHAC2, ART4, LINGO4, INSIG1, ELOVL4, TRIM52, FLRT1, LSM7, LEP, RYR3, BAMBI, POU2AF1, LRRC52, RSPO4, EIF4E1B, AQP2, RSPH4A, FBXL13, FGF21, TLE6, FOXRED2, HAVCR2, KLK10, ORM2, SLC18A1,
PAX5, CHRNB3, DIXDC1, DUSP1, TDRD5, RGSL1, ORAI2, NANP, ARAP1, KIT, SLC2A5, NOL4, CRB2, SLA2, E2F2, SLCO4A1, ADAP1, SQLE, SOX8, CCR7, BATF, ZBTB9, MAGEL2, JAKMIP3, C9,
RAB26, P2RY10, COL4A6, EGFL6, FAM167A, FOXM1, RASGEF1C, MID1IP1, LRRC3B, B4GALNT4, ATP8A2, RNASE10, SHROOM1, DNAH2, WNT10B, FGF18, VPS37D, PLA2G2E, FOSB, HSD17B7, CENPU, NLRP5, TBC1D21, SLC16A13, GEMIN4,
SLC2A9, KLK14, LUZP2, PIWIL4, COL10A1, TERT, ODF4, OPTC, ZIC5, CIT, KCNG4, ADGRG4

Down-regulated or lower (193):
ABCC3, ACMSD, ACTA1, ACTN3, ADGRE1, AIRE, ALOX5, AMPD1, ANGPTL4, ANK1, ANKRD2, ANKRD45, APOA1, APOB, AQP4, ASB15, ATP2A1, ATP6V0D2, ATP8B4, BMPER, BMPR1B, BPIFA1, BTC, BUB1, CACNA1S,
CACNG1, CACNG6, CAMK2A, CASQ1, CASS4, CATSPER4, CCDC170, CCNB1, CD163, CD300LB, CDHR2, CDHR5, CDKL4, CEL, CELA2A, CELA3B, CHRNE, CKM, CLCA1, CLEC18A, CLEC4D, CLEC4E, CLPS, COL6A5, CORIN,
CPA1, CPA2, CPB1, CRIP3, CTNND2, CTRB1, DDX4, DHRS7C, DMBT1, DOC2B, DPF1, DRC1, DUSP13B, EEF1A2, EHHADH, ELANE, EYA4, FABP2, FABP6, FBXO40, FKBP5, GDF6, GGT1, GPR171, GPR63,
GRIN2D, GUCY2F, HAS1, HTR7, IL12RB2, IL1B, IL4I1, IVNS1ABP, KCNE2, KLHL1, KLHL38, KLHL40, KLK1, KRT19, KRT20, KRT8, LMNTD2, LONRF2, LRRC30, LTF, LYPD8, MANEAL, MFSD2A, MGAM, MMP9,
MOBP, MS4A4A, MSC, MSTN, MT3, MUC13, MYBPC1, MYBPC2, MYBPH, MYCL, MYF6, MYH3, MYH4, MYH7, MYL2, MYLK2, MYO15B, MYOT, MYOZ2, MYT1L, NANOG, NEB, NLRP3, NPAS4, OBSCN,
OMG, PNLIP, PNLIPRP1, PODNL1, PPARA, PPP1R1B, PPP1R3A, PRSS2, PSD4, PVRIG, RAB15, RASEF, REG3G, RIMKLA, RIPK4, RIT2, RNASE1, RNF39, RP1, RUNX3, RYR1, S100A8, SCN4A, SCNN1G, SELE,
SELP, SHISA6, SLC10A5, SLC17A7, SLC22A12, SLC27A6, SLC37A2, SLC38A3, SLC38A4, SLC4A1, SLC5A12, SLC9A2, SLCO5A1, SMPX, SMTNL1, SMYD1, SNAP25, SNPH, SPINK1, SPMAP2, SPTA1, STX19, SVEP1, SYCN, TECRL,
TFF2, THBS4, TLR1, TMPRSS11A, TNNI1, TNNT1, TNNT2, TRANK1, TRIM55, TSPAN8, TSSK4, TTBK1, TTN, USH1C, USP13, XIRP2, ZBTB16, ZG16

Study: GSE149468
